Organism: Homo sapiens
Source: Enrichr library L1000 Kinase and GPCR Perturbations
Set type: genes differentially expressed after knockdown, knockout, mutation or overexpression of the named gene
Resource: https://clue.io/

Up-regulated or higher (300):
HCG4B, INTS1, TACR2, KLHL28, A4GNT, MIA2, RAVER2, GLYR1, DNAI1, OR2J2, RO60, OR10H2, PLPPR2, USP22, PTGIR, ACTG1, DAO, ADGB, MED31, GEMIN8, WRNIP1, DCLK2, DTNB, NTN3, TOP3A,
KCNK7, MMP27, PRO2012, RAF1, SLC16A10, SLC13A3, ACOT11, ZNF510, NBR2, OGFOD2, AVPR1A, ATF7IP, MTMR10, ASIC1, AFDN-DT, ZNF221, TCF20, MKRN3, TAS2R9, PPP6R2, NCOR2, ZNF355P, SYNJ2, SLC34A1, ZNF324B,
PGS1, SPATA6L, ZNF471, BRS3, DNAI4, PLEKHS1, ETV3, SLC22A7, KHSRP, DDO, PKD1L1-AS1, QTGAL, SND1-IT1, RPL8, ZNF484, CD4, ARL15, CEP192, PLCH1, ZNF682, IQSEC1, TAS2R13, EPHA5, HIF1AN, VENTXP1,
ZNF224, POFUT2, PPP1R12B, BTRC, ZNF460, FAM131B, MTHFS, OR1A2, SLC22A6, TBX4, IFNA10, CHRNG, IFNA21, SERPINI2, KIAA0408, ADGRV1, LOC100287590, AKAP11, RPL24, ZNF480, L3MBTL1, DTX3, ZNF343, DYM, NR2F6,
PLA2G3, HOXC5, KCND1, HPS6, IFNA7, GFM1, ASIP, MC3R, PAOX, PAPOLG, SUMO4, RPS28, PCDHB8, PTPRS, COL19A1, PCCB, IRF4, DZIP1, RIMS3, DLG4, LINC01711, KALRN, CUL4A, SUB1, CRYBB2P1,
LRP2BP, GAPDH, TAS2R3, KIF24, SLC2A4, SP3P, RPS20, NF1, TLL1, HCRTR2, LINC00574, SUMO2, TBKBP1, ZNF506, ZNF41, CERNA1, PRDX3, RRH, ZNF334, MVB12B, MAPK11, CFAP74, ZMIZ2, RPS16, RAB40AL,
LTB4R, EFHC2, CHD2, FMO6P, KRT85, IL27RA, MMP16, SLC19A4P, MAK, TLR4, IL20RA, EMSY, LOC100130354, NUP85, PEX3, CHRNA6, GNAT1, DCAF4, BICRA, INVS, SNCG, ZNF154, IFNA14, GTPBP3, CBX8,
PTGIS, RXRB, MED14, TAS2R4, STAMBPL1, CFAP43, RAD21L1, IQSEC2, UBR2, TRMT9B, RGS7, HCFC1, HOXB5, SCTR, DNAH17, CHRNB4, GLI2, XYLB, DNAH9, PAH, MAGI1, DELEC1, ELP1, TCP10L, ANKRD36BP2,
H3C11, GRIN2B, ZSCAN5A, STXBP5L, ERC2-IT1, CCDC30, CROCCP3, ZBBX, SRGAP3, YY2, DNAI2, GCNT4, KIAA0509, USP19, B3GALT5, DNAI7, EPN3, RAN, CCL27, DRC3, RAB3GAP2, DIAPH2-AS1, RPS2P45, DCAF15, GNA12,
CLTC, VPS37A, MGAT4C, LOC100506162, AVP, ADCYAP1R1, CABP5, ZNF780B, GPR157, YTHDC2, VEZT, ETV2, LAT2, KRT84, MTCL2, CCDC33, AIPL1, ZHX3, ZNF613, PRDM5, TEC, FN3K, F2RL2, VAC14, SMIM2,
CFAP45, FZR1, HCG9, VN1R1, DNAJC16, ZNF81, PTH, INE1, TSGA10, ANKMY1, RFX3, EDA, RHPN1-AS1, IFNW1, ZNF200, LRRC75B, PRKG1, MTF2, SLC6A9, GPR12, LIMD1, EPM2A, MCM3AP, VHL, TNKS,
CDON, USB1, GOLGA6A, LOC92249, AGGF1, ADAM18, GABRQ, NFYC, ZNF440, SP2, OR1F2P, CRYGB, PTBP1, ACTR1A, TMEM151B, CHRNE, PTPRJ, NPAS3, PLA2R1, MAPRE3, POLR2J4, CLCNKB, OR7A17, PDS5B, PCNX2

Down-regulated or lower (300):
MIF, MUC3A, H2AC4, AZGP1P1, H3-4, DIO3, CD84, PSORS1C1, CCL24, NIN, TMLHE, TPK1, RNF25, CDKL5, IDI2-AS1, HNF4A, PRO2964, ERICH1, TEX28, CHRNB3, PAX3, H2BC3, GEMIN7, LZTS1, HDAC6,
NFKBIB, ANO2, MTHFR, CRYBA1, EIF1, ZNF79, C19orf73, MUL1, KSR1, RPS6, LOC100505870, HTR7P1, SMG7-AS1, SCAND2P, GARNL3, TSN, OR7C1, HYDIN, FFAR3, UBC, FZD5, TRPC5, AMELY, ZNF442, MTPAP,
PPP1R37, EEA1, OR3A1, UPF2, LOC79999, TTPA, THPO, MBL1P, RGS12, LY6G6E, SLC2A8, H4C13, DRD2, CEACAM21, KIR2DL1, RS1, LMTK2, CHD1L, TBL1Y, LOC100131298, SCNN1D, CDH15, YME1L1, MAGOH2P, TRPC3,
DDX27, DIAPH1, CYP2A7P1, ZMYM6, LBX1, NECAB2, CER1, SSTR3, TRPM1, IL36R, RNF39, MYO7B, DNM2, LOC100507164, SLC12A4, PPIA, GUCY2C, PRKN, FGF18, CMA1, H2AC16, FNDC8, CRYGA, RPL29, TMEM156,
IL21, SHBG, MUSK, GNRH1, TAPT1, SLC6A6, GAST, SCN2B, KCNK13, RPL17, SH2D3C, IRGC, KRT37, CASC3, RASSF8, KRTAP1-3, GBX2, CFAP68, ELL, TNP2, RAB28, DDX28, CRX, RPS21, GSG1,
OR52A1, FBXO4, HAAO, CDKL2, MTMR8, TLL2, GPR68, ALPI, RAD52, RRAGB, AXIN1, FGF21, WDR44, GDNF, SPN, S1PR2, KLK14, C22orf31, ADRA2B, CHRNA4, HP1BP3, PABPC1, LLPH, EXTL1, SLC6A20,
DMC1, TRIM15, ZNRF4, KIR2DS3, FAM224A, NAALADL1, SPINT3, RPS5, ZNF80, RPS25, DOC2B, OR5I1, PBOV1, MAFK, RAPSN, FLJ13224, KRT32, PDE6H, SLC39A1, FGF6, PREX2, EEF1B2, SLC7A10, HHLA1, MYEF2,
NELFA, FOXL1, CABP2, ZNF407, LRTM1, KCNV2, FGF23, CACNA1G, DGCR8, PCDHA2, ITGB1, COX10, DAGLA, OR7E24, HMGB1, CCIN, KIR2DL4, HMHB1, THAP3, GCC1, RBMXL2, BAK1, GPR35, OTUB1, CD28,
F12, NMT2, H2BC15, CASP10, WAC, PDX1, LOC80054, NEUROD4, LOC100130331, TEX41, RASAL2, PPIAL4A, ORC5, DRD3, MED25, TEX12, YWHAH-AS1, LOC202181, BPY2, MGAT5, HMOX2, RASSF1, SCNN1G, INPP5K, H2BC11,
CYP2R1, HOXA6, KCNH6, CHRND, HES2, JPH2, MYO3A, DDR1-DT, GABRR1, DAPK3, TPT1, P2RX6, LPAL2, BLZF1, MTNR1B, KCNJ13, KRTAP4-7, TAFAZZIN, YIPF4, MIP, TRGV5, ACTB, RPS3A, CD40LG, LOC145678,
NPY2R, VPS11, SUPT3H, PDHA2, FTL, SGCD, CSF1, ADRA1A, MLLT10, HPS4, TTTY2, FAM3A, FOXC2, PVR, PTPN21, NCR1, FAM204A, KIR2DS1, H4C6, YY1, NECTIN1, OTOF, CRYBG2, CRACDL, LILRP2,
RPL10, IL18RAP, RGR, EYA3, TBX6, VPS33A, MAGEB3, SEMA6C, ACHE, H3C1, ZBTB48, COX6C, LRIT1, PPP5C, PMCHL1, ARHGEF15, TTC22, TMEM208, PRM1, GRAP, NFATC1, KIR2DL3, PRRG2, CXCR3, CDX2

Gene list: BUB1 knockdown 96h PC3
